# Structural Classes Activating Foxa1 GSE123619 2

Organism: Homo sapiens
Source: Enrichr library RNAseq Automatic GEO Signatures Human
Set type: genes differentially expressed between conditions of a GEO RNA-seq study

Up-regulated or higher (250):
ACSL4, ADGRG1, ADGRG5, AEN, AGR2, AGT, AK5, AL513122.2, ALDH1A1, ALDOC, AMN, ANKRD30BL, ANXA2, ARC, ARHGEF3, ASS1, ATP1B1, ATP7A, B3GALT5, B3GNT3, BASP1, BCAM, BCHE, BHLHA15, BTBD19,
BTG2, C11orf21, C1QL4, CACHD1, CACNA1G, CACNA1H, CACNA1I, CBLC, CBX2, CD248, CDHR1, CDHR2, CDKN1A, CERCAM, CHD4, CHD5, CHL1, CHPF, CHRNE, CITED4, CLDN3, CLDN4, CLSTN2, CNN3, CORO2A,
CPAMD8, CPLX3, CRABP2, CREB3L1, CSRNP3, CTDSP1, CX3CL1, CXXC4, CYP4F22, CYSRT1, DAB2IP, DBNDD2, DCC, DEFB132, DHCR7, DICER1, DKK2, DLX3, DNMBP, DOCK10, DPYSL4, DYNLT4, ELAVL2, ELF5, ENO1P1,
EPHX1, ERO1B, ESPN, EYA2, FADS2, FAM110B, FAM174B, FAM20A, FAXDC2, FEV, FGF14, FGL1, FKBP14, FLNB, FOXQ1, GABRA1, GABRB2, GC, GEM, GLS2, GPAT3, GPR161, GPR176, GPRC5A, GRIK3,
GSTM3, HBEGF, HMGA1, HOXA10, HOXA11, HS3ST4, HSD11B2, ICAM1, INPP5A, IQGAP2, JAKMIP1, JAKMIP3, JUNB, KCNC4, KCNJ12, KDELR3, KIAA0513, KLK11, KRT7, KRT8, KRT80, LARGE2, LAT2, LDHD, LENG9,
LFNG, LGALS2, LIF, LINGO1, LIPH, LMAN1L, LPL, LRRC36, LURAP1, LUZP2, LXN, MAF, MAFF, MAFK, MALL, MAPT, MBNL2, MBOAT1, MCAM, MMD, MMP28, MRO, MVD, NAP1L3, NAT14,
NCAN, NECTIN2, NEFL, NEURL1, NID1, NUDT12, NWD2, NXPH1, NYNRIN, ODAD3, OSBPL5, OSMR, P2RY1, PALLD, PALM3, PCDH20, PGLYRP2, PGM2L1, PHETA2, PHF19, PHLDA3, PIGA, PIK3R3, PITPNM1, PLA2G3,
PLCB2, PLK3, PLPP4, PNMT, PNPLA6, POMGNT1, PPFIA4, PWWP3B, QSOX1, RAB32, RAPGEF5, REG4, REPS2, RET, RGS19, RGS5, RHOBTB1, RHOF, RHOU, RIN3, RNF103-CHMP3, RNF208, RORC, RP11-1415C14.3, RRAS,
RTN1, SCIN, SCNN1A, SEC24D, SEMA3F, SEPTIN9, SH3PXD2A, SLC16A3, SLC29A2, SLC2A6, SLC6A19, SLC6A7, SLC7A8, SLC9A1, SNTG1, SPTSSB, SSTR5, ST6GALNAC6, STUM, SUGCT, SUSD2, SYCP2, SYNGR3, SYT12, SYT14,
TBX2, TFCP2, TIMP3, TLL2, TMBIM1, TMEM135, TMPRSS11F, TMPRSS2, TNKS2, TP73, TPPP3, TRAP1, TRIM9, TSPAN1, TSPAN9, TTR, TUBB2B, UGT2B10, UGT2B15, UGT2B7, UNC5A, VGLL2, VSTM2A, ZFHX3, ZSCAN12P1

Down-regulated or lower (250):
AC006486.9, AC024560.3, ACYP1, ADAM1A, ADCY2, ALG10B, ANKRD12, ANKRD18A, ANKRD20A4P, ANKRD20A8P, AP3M2, ARHGAP11B, ARHGAP29, ARL6IP1, ARV1, ASNS, ASPDH, ASPM, ATAD5, ATF7, ATXN7L3B, BAZ1B, BAZ2A, BBS10, BDH1,
BP-21201H5.1, BRCA1, BROX, CAPN7, CASP8AP2, CBX6, CCDC59, CCDC66, CCDC80, CDCA3, CDK5RAP2, CEP135, CEP152, CEP250, CEP41, CEP78, CEP89, CERT1, CES5AP1, CFAP54, CIT, CLDN14, CMC1, CMTM6, CNIH4,
CNOT10, CNOT6, CRYBB2P1, CSNK1A1, CYP46A1, DCLRE1C, DDX53, DDX55, DEK, DGCR8, DMBX1, DMC1, DNAJB7, DNALI1, EFCAB11, EMC3-AS1, EPM2AIP1, ERLIN2, ERMARD, EXOG, EXOSC8, FAM153B, FAM228B, FAM241A, FGD6,
FKBP11, FLVCR1, FUBP1, GABPB1, GBA3, GTF2H2C, GUSBP3, H2AZ1, H2AZ2, HAUS3, HLA-DQA1, HMGB3, HMGN2, HNRNPH1, HNRNPH3, HNRNPM, HNRNPU, HP1BP3, HPX, HYDIN, ID4, IL17RE, INTU, IQGAP3, KAT6A,
KHDRBS1, KIAA1328, KIF18A, KMT5A, KNTC1, KRT8P39, LARS1, LIMD1, LLPH, LPP, LSM8, LUC7L2, LY6G5B, LYRM1, MAB21L3, MAP4, MITD1, MORC2, MPHOSPH8, MRPL15, MRPS25, MT-ND3, MT1X, MTCL2, MTND5P11,
MTND5P27, MTX3, NAT1, NDE1, NEFH, NEK2, NEO1, NFYB, NKTR, NLRP2, NOPCHAP1, NR2C2, NRP1, NSD2, NUCKS1, NVL, NXNL2, OARD1, OR7E128P, PASK, PATE3, PAWR, PFN1P2, PPP1R12A, PPP3CA,
PRAG1, PRPF38A, PRPF38B, PRSS23, PTAR1, PTBP3, RAB3IP, RABL3, RAD54L2, RALA, RBM25, RBM6, RCHY1, RHOA, RIMS3, RNASEH1P1, RP11-124L9.6, RP11-133N21.7, RP11-1E11.1, RP11-235E17.2, RP11-408P14.1, RP11-488L18.4, RP11-512M8.5, RPAP2, RRP15,
RSKR, SACM1L, SART3, SDR42E1, SHISAL2A, SLC2A11, SLC7A5, SLIT3, SLITRK6, SMCO4, SPATS2L, SPDYE1, SPDYE11, SPDYE16, SPDYE5, SPDYE9, SPPL2A, SRGAP2B, SSX2, SSX3, SULT1B1, SVIP, TADA2A, TAF15, TAF1A,
TBC1D3C, TCEA1, TCHP, TCTN2, TEX9, TFAP2A, TGS1, THOC1, TIGD1, TMEM182, TMEM212, TMEM9B, TMTC1, TOP2A, TP53I11, TPTEP1, TRAPPC3L, UACA, UBA3, UBE2E3, UBP1, UBXN11, USP1, VN1R110P, VPS29,
VPS45, WBP2NL, WDPCP, WEE1, WFDC1, WT1, XAGE1A, XAGE1B, ZDHHC8BP, ZNF107, ZNF124, ZNF271P, ZNF280D, ZNF33A, ZNF43, ZNF431, ZNF492, ZNF519, ZNF544, ZNF681, ZNF682, ZNF684, ZNF700, ZNF726, ZNF85

Study: GSE123619
